zidovudine-6733
Homo sapiens, Harmonizome dataset CMAP Signatures of Differentially Expressed Genes for Small Molecules

Set type: small molecule perturbation
Association: gene-small molecule associations by differential expression of gene following small molecule perturbation
Measurement: gene expression by microarray

Increased expression (99):
- A1CF (APOBEC1 complementation factor)
- ACVR1B (activin A receptor type 1B)
- ALDH1B1 (aldehyde dehydrogenase 1 family member B1)
- ANKRD12 (ankyrin repeat domain 12)
- AP1S1 (adaptor related protein complex 1 subunit sigma 1)
- AP2A2 (adaptor related protein complex 2 subunit alpha 2)
- ARIH2 (ariadne RBR E3 ubiquitin protein ligase 2)
- ARL2BP (ARF like GTPase 2 binding protein)
- AURKA (aurora kinase A)
- BBC3 (BCL2 binding component 3)
- BMP8B (bone morphogenetic protein 8b)
- BTG2 (BTG anti-proliferation factor 2)
- C3 (complement C3)
- CD58 (CD58 molecule)
- CEACAM3 (CEA cell adhesion molecule 3)
- COBLL1 (cordon-bleu WH2 repeat protein like 1)
- COL5A1 (collagen type V alpha 1 chain)
- CXCR4 (C-X-C motif chemokine receptor 4)
- DBR1 (debranching RNA lariats 1)
- DHRS7 (dehydrogenase/reductase 7)
- DNAJC3 (DnaJ heat shock protein family (Hsp40) member C3)
- DYNC1LI2 (dynein cytoplasmic 1 light intermediate chain 2)
- EDIL3 (EGF like and discoidin domains 3)
- EEF1D (eukaryotic translation elongation factor 1 delta)
- EEF1E1 (eukaryotic translation elongation factor 1 epsilon 1)
- EIF5B (eukaryotic translation initiation factor 5B)
- ELOVL5 (ELOVL fatty acid elongase 5)
- EMSY (EMSY transcriptional repressor, BRCA2 interacting)
- ERAP1 (endoplasmic reticulum aminopeptidase 1)
- ETS1 (ETS proto-oncogene 1, transcription factor)
- EZR (ezrin)
- FAM234B (family with sequence similarity 234 member B)
- FGFR2 (fibroblast growth factor receptor 2)
- FLOT1 (flotillin 1)
- FUT3 (fucosyltransferase 3 (Lewis blood group))
- GDPD3 (glycerophosphodiester phosphodiesterase domain containing 3)
- GPR21 (G protein-coupled receptor 21)
- GRIK5 (glutamate ionotropic receptor kainate type subunit 5)
- GRSF1 (G-rich RNA sequence binding factor 1)
- GUK1 (guanylate kinase 1)
- HIPK3 (homeodomain interacting protein kinase 3)
- HIRA (histone cell cycle regulator)
- HMOX1 (heme oxygenase 1)
- HPS1 (HPS1 biogenesis of lysosomal organelles complex 3 subunit 1)
- HSP90B1 (heat shock protein 90 beta family member 1)
- IER3IP1 (immediate early response 3 interacting protein 1)
- IL1RN (interleukin 1 receptor antagonist)
- IL22 (interleukin 22)
- ING4 (inhibitor of growth family member 4)
- ITPK1 (inositol-tetrakisphosphate 1-kinase)
- KCNAB1 (potassium voltage-gated channel subfamily A regulatory beta subunit 1)
- KIDINS220 (kinase D interacting substrate 220)
- KRAS (KRas proto-oncogene, GTPase)
- LAMC2 (laminin subunit gamma 2)
- LIPG (lipase G, endothelial type)
- MAP7D3 (MAP7 domain containing 3)
- MAX (MYC associated transcriptional regulator X)
- MFAP3L (microfibril associated protein 3 like)
- NCKAP1 (NCK associated protein 1)
- NIPSNAP3B (nipsnap homolog 3B)
- NNAT (neuronatin)
- NNT (nicotinamide nucleotide transhydrogenase)
- NOD1 (nucleotide binding oligomerization domain containing 1)
- NPC1 (NPC intracellular cholesterol transporter 1)
- NUCKS1 (nuclear casein kinase and cyclin dependent kinase substrate 1)
- OAZ3 (ornithine decarboxylase antizyme 3)
- PDE10A (phosphodiesterase 10A)
- PDGFA (platelet derived growth factor subunit A)
- PELI2 (pellino E3 ubiquitin protein ligase family member 2)
- PGK1 (phosphoglycerate kinase 1)
- PIM1 (Pim-1 proto-oncogene, serine/threonine kinase)
- PIP5K1A (phosphatidylinositol-4-phosphate 5-kinase type 1 alpha)
- PMCH (pro-melanin concentrating hormone)
- PMS2P3 (PMS1 homolog 2, mismatch repair system component pseudogene 3)
- PPP3R1 (protein phosphatase 3 regulatory subunit B, alpha)
- PTCRA (pre T cell antigen receptor alpha)
- PTK7 (protein tyrosine kinase 7 (inactive))
- RAB2A (RAB2A, member RAS oncogene family)
- RMND5A (required for meiotic nuclear division 5 homolog A)
- RPAIN (RPA interacting protein)
- RXRB (retinoid X receptor beta)
- SAP30 (Sin3A associated protein 30)
- SLC9A7 (solute carrier family 9 member A7)
- TBXA2R (thromboxane A2 receptor)
- TFPI (tissue factor pathway inhibitor)
- THRAP3 (thyroid hormone receptor associated protein 3)
- TM6SF1 (transmembrane 6 superfamily member 1)
- TNFAIP3 (TNF alpha induced protein 3)
- TNKS2 (tankyrase 2)
- TRAM1 (translocation associated membrane protein 1)
- TRMO (tRNA methyltransferase O)
- TWF1 (twinfilin actin binding protein 1)
- TXN (thioredoxin)
- UPK1B (uroplakin 1B)
- UTP18 (UTP18 small subunit processome component)
- VDAC3 (voltage dependent anion channel 3)
- WSB1 (WD repeat and SOCS box containing 1)
- XRCC6 (X-ray repair cross complementing 6)
- YIPF4 (Yip1 domain family member 4)

Decreased expression (97):
- MICU1 (mitochondrial calcium uptake 1)
- PSRC1 (proline and serine rich coiled-coil 1)
- ERN2 (endoplasmic reticulum to nucleus signaling 2)
- NEK11 (NIMA related kinase 11)
- CORO1A (coronin 1A)
- AFAP1 (actin filament associated protein 1)
- SF3A2 (splicing factor 3a subunit 2)
- ECM1 (extracellular matrix protein 1)
- EVPL (envoplakin)
- OR2F1 (olfactory receptor family 2 subfamily F member 1)
- KIRREL1 (kirre like nephrin family adhesion molecule 1)
- IBA57 (iron-sulfur cluster assembly factor IBA57)
- ZNF862 (zinc finger protein 862)
- SEMA4D (semaphorin 4D)
- RUSC2 (RUN and SH3 domain containing 2)
- FAM86C1P (family with sequence similarity 86 member C1, pseudogene)
- CASS4 (Cas scaffold protein family member 4)
- DCSTAMP (dendrocyte expressed seven transmembrane protein)
- CAPN15 (calpain 15)
- PRF1 (perforin 1)
- RGCC (regulator of cell cycle)
- TMEM212 (transmembrane protein 212)
- PACS1 (phosphofurin acidic cluster sorting protein 1)
- AXIN1 (axin 1)
- H2BC15 (H2B clustered histone 15)
- SMR3A (submaxillary gland androgen regulated protein 3A)
- FBXL15 (F-box and leucine rich repeat protein 15)
- XRCC3 (X-ray repair cross complementing 3)
- ZYX (zyxin)
- SPATA1 (spermatogenesis associated 1)
- SLC9A2 (solute carrier family 9 member A2)
- TFAP4 (transcription factor AP-4)
- ZXDB (zinc finger X-linked duplicated B)
- ZNF580 (zinc finger protein 580)
- KHDRBS2 (KH RNA binding domain containing, signal transduction associated 2)
- HOXC4 (homeobox C4)
- TAF15 (TATA-box binding protein associated factor 15)
- TINAGL1 (tubulointerstitial nephritis antigen like 1)
- GMPR (guanosine monophosphate reductase)
- ARRB2 (arrestin beta 2)
- LIME1 (Lck interacting transmembrane adaptor 1)
- SBNO2 (strawberry notch homolog 2)
- WNT1 (Wnt family member 1)
- ZNF721 (zinc finger protein 721)
- CIDEB (cell death inducing DFFA like effector b)
- HDAC11 (histone deacetylase 11)
- PDZK1 (PDZ domain containing 1)
- MINDY3 (MINDY lysine 48 deubiquitinase 3)
- SAMD9 (sterile alpha motif domain containing 9)
- CHMP6 (charged multivesicular body protein 6)
- CASP5 (caspase 5)
- GPC3 (glypican 3)
- MBL1P (mannose binding lectin 1, pseudogene)
- TNS2 (tensin 2)
- RPGRIP1L (RPGRIP1 like)
- FBRS (fibrosin)
- MAP3K7CL (MAP3K7 C-terminal like)
- CDC42EP1 (CDC42 effector protein 1)
- FKBP1B (FKBP prolyl isomerase 1B)
- TNFSF12 (TNF superfamily member 12)
- ITGB2 (integrin subunit beta 2)
- ATG2A (autophagy related 2A)
- VWA1 (von Willebrand factor A domain containing 1)
- OBSCN (obscurin, cytoskeletal calmodulin and titin-interacting RhoGEF)
- PKD1L1-AS1 (PKD1L1 antisense RNA 1)
- DNM3 (dynamin 3)
- TRIM25 (tripartite motif containing 25)
- ZFHX3 (zinc finger homeobox 3)
- ALG12 (ALG12 alpha-1,6-mannosyltransferase)
- ALPK1 (alpha kinase 1)
- HSPB6 (heat shock protein family B (small) member 6)
- AHDC1 (AT-hook DNA binding motif containing 1)
- PRR7 (proline rich 7, synaptic)
- ADAM23 (ADAM metallopeptidase domain 23)
- FAM120C (family with sequence similarity 120 member C)
- LPAR4 (lysophosphatidic acid receptor 4)
- APOC4 (apolipoprotein C4)
- FSD1 (fibronectin type III and SPRY domain containing 1)
- ERCC4 (ERCC excision repair 4, endonuclease catalytic subunit)
- MTERF4 (mitochondrial transcription termination factor 4)
- MYL9 (myosin light chain 9)
- H1-3 (H1.3 linker histone, cluster member)
- GRM4 (glutamate metabotropic receptor 4)
- SCEL (sciellin)
- PCDH12 (protocadherin 12)
- TROAP (trophinin associated protein)
- PRICKLE3 (prickle planar cell polarity protein 3)
- RAPGEFL1 (Rap guanine nucleotide exchange factor like 1)
- DNM1 (dynamin 1)
- UBTD1 (ubiquitin domain containing 1)
- KLHL36 (kelch like family member 36)
- HESX1 (HESX homeobox 1)
- MAPK12 (mitogen-activated protein kinase 12)
- POLL (DNA polymerase lambda)
- ME3 (malic enzyme 3)
- PIK3R2 (phosphoinositide-3-kinase regulatory subunit 2)
- STARD3 (StAR related lipid transfer domain containing 3)
